Set: Atazanavir (sulfate)_COLO 205
Species: Homo sapiens
Database: Harmonizome dataset Tahoe Therapeutics Tahoe 100M Perturbation Atlas
Description: Atazanavir (sulfate) perturbation in COLO 205 cell line (Tahoe Therapeutics)
Set type: drug perturbation
Association: gene-drug perturbation associations by differential expression of gene following drug perturbation
Measurement: gene expression by RNA-seq

Increased expression (100):
B2M, DSCAM, ERBIN, TXNIP, PTBP3, ZMYND8, VMP1, SYNE2, N4BP2L2, MYH9, TSC22D1, STS, CTNND1, ELF3, IFNGR1, EXT1, FNDC3B, AKAP13, CYP3A5, B4GALT5, SRRM2, MLPH, CMPK1, UBR2, NDRG1,
PGK1, MYO10, SORBS1, PTMA, ARGLU1, KLF5, SMAD3, FAT1, EPCAM, BICRAL, RNF149, STK24, MAP7, CSNK1A1, PADI1, MGAT5, ZNF292, DNAJC15, PRELID2, SSH2, MSI2, TNFRSF21, PHF3, KIF16B, SERINC5,
ZDHHC20, PIAS1, CTNNB1, TRIO, ABCA1, TBL1XR1, SMURF1, SLC12A2, HNRNPA2B1, ABHD2, BAIAP2L1, H1-0, UBE2H, LIMA1, NRIP1, TAF15, TM9SF3, YAP1, GNPDA1, ERRFI1, IGFBP3, CMIP, AGAP1, MAP3K5, ASPH,
RBM39, NCOR2, RHOBTB3, KMT2E, USP53, SH3RF1, UTY, LRCH1, MACC1, FZR1, ACAP2, CTNNA1, TM4SF1, PDZD8, SLC38A1, MAP4K3, SP3, B3GNT5, RERE, KPNB1, SPTBN1, FOXO3, BCL2L1, MEF2A, BCLAF1

Decreased expression (100):
HSPA5 HSP90B1 MBNL2 GAPDH PARP14 GMDS PDIA3 EGR1 GCLC EZR IRF1 FOS RIGI FNDC3A AGR2 BTBD9 P4HB MX2 STAT1 SEC24D CHST11 MORF4L2 SP100 UGDH RPLP1
SQSTM1 SNTB1 TBC1D22A RPS19 LCN2 RPL12 TPT1 RRBP1 LMAN1 ANXA1 SCD CXCL8 S100A10 COPB2 DNAJC3 HLA-C RPL35A TSHZ2 SEC31A HDLBP PIBF1 NAALADL2 AP3B1 RSAD2 FOSB
CALR DIAPH3 DDX60 RABGAP1L RNF213 EIF1 PDIA4 MX1 RPL19 RPL34 SLC38A2 RPS6 IFIT3 INTS6 LMO7 LOC102724023 EIF4G2 TMEM263 VWA8 ZC3HAV1 CANX RUNX1 PPIB MECOM GFPT1
RTN3 GOLPH3L APOL6 SLC9D1 NCALD SURF4 OAS1 B3GALT5 HERPUD1 LOC112694756 UBR1 CADPS2 TMED2 ALDOC GARS1 HM13 ERLEC1 RPS24 UFM1 ZSWIM6 ARHGEF38 MVB12A NPAS2 PER2 SERP1
